Organism: Homo sapiens
Source: Harmonizome dataset LINCS L1000 CMAP Signatures of Differentially Expressed Genes for Small Molecules
Set type: small molecule perturbation
Association: gene-small molecule associations by differential expression of gene following small molecule perturbation
Measurement: gene expression by L1000 assay

Increased expression (146):
TFPI ZNF277 ATG12 EIF3H PLBD1 MTMR11 RRAGD MMP12 ABCC3 SLC16A6 DNAJB2 SULT1A1 PNRC1 SRRM2 NUPR1 H2AC25 CTSH SLC35E2B NPIPB3 SEMA3C LAMA3 IDS DARS1 EIF3G SSPN
RSL24D1 PRRC2C TSPAN31 RGS10 EIF3E CD55 NKTR GPNMB HBP1 FXR1 CCNB1IP1 ITPR3 EIF4A2 CDC42BPA IL1B CXCL2 PPP1R15A CAMLG ETHE1 SQSTM1 RPL36 NPC1 BTG1 IGBP1 PRSS8
AMDHD2 RPL4 MLPH CTSK TPP1 AHNAK HLA-E RIOK3 C5AR1 VNN1 TOMM20 GOLGA8B MTSS1 SNHG32 IRS2 DHRS7 CDK5RAP3 NDRG1 SPON2 EIF4B MAF PLEKHA5 WIPI1 ANKRD36B SLC35F2
GRN SERINC1 QPCT CDKN1C ZNF91 EIF3F NPC2 ABCA1 NOP53 RSL1D1 SOX4 MGLL CXCL5 GULP1 RNASET2 N4BP2L2 LETMD1 MME MAFF MYO1D YPEL5 LIMS1 F13A1 EFNA1 SPATA20
GOLGA8A N4BP2L1 CXCL8 CST1 ICAM1 PROM1 WNK1 SLC2A3 PSAP MYO6 CHI3L1 CTSB SPINK1 RAB29 ST13 LGALS3 ATF4 GCC2 EGFR IL6 SOD2 MMP1 EIF3D VAT1 IGFBP1
EIF3L ANXA4 VWA8 RPL22 IGF1R RNMT WDR45 ABCG1 IGF2BP2 IGF2R POLR1D 1060P11.3 STX1A MXI1 SLC25A36 DUSP4 SULT1C2 IFITM1 FTH1 SAT1 GPATCH8

Decreased expression (166):
SMC2, DBI, NCAPG, COL1A2, KIF20A, AKAP7, LSM5, PLK4, TK1, RAD51C, BARD1, DEPDC1, PLAC8, NCAPG2, CKS2, RANBP1, ID1, RACGAP1, PTTG1, RPN2, KIF14, TACC3, LIG1, SKP2, GALNT1,
SPC25, SCD, GTSE1, PBK, CDK1, FOXM1, RRM1, LMNB1, MKI67, SHCBP1, PLK1, AURKA, CCNA2, CDC25A, HSPB1, CDCA3, IDI1, KPNA2, TOP2A, TMPO, CDKN3, FEN1, ASF1B, ADI1, RRM2,
RFC3, H2AZ1, CLU, CCT2, SUV39H1, CSE1L, ATAD2, H2AX, KIF18B, IGL, TRIP13, SMC4, HMGCS1, FANCI, CBR3, CCNF, ACSL1, DHCR7, TNFRSF21, LPL, RPA3, NET1, EZH2, CYB5A, HAT1,
PDIA4, KIF4A, CDC6, TUBB4B, CEP55, PLS1, TYMS, GINS1, KRT5, YKT6, BIRC5, CDC7, TMT1A, ASPM, TIMELESS, CDCA8, ELAVL1, CKS1B, GCLM, TMX1, NEK2, MELK, GINS2, NME1, TPX2,
NDC80, DLGAP5, CENPE, PCLAF, MAD2L1, KANK1, ZWINT, TFDP1, MYBL2, DDIT4, AURKB, STMN1, MCM10, PRC1, CNN3, CEP15, MCAM, HSPA14, PCNA, KCNE4, MCM5, CENPU, NCAPH, FAS, BUB1,
ACAT2, SPAG5, HMGB3, TES, CCNE2, VRK1, PARP2, RFC5, FDFT1, DHCR24, LMNB2, RHOB, SNRPG, UCHL1, NUP107, TWF1, MYCBP, NEIL3, PPP1R3C, EXO1, NUSAP1, PHGDH, HMMR, CENPA, CENPF,
CDH1, AQP3, TMEM47, CSRP2, UBE2S, MCM4, MCM6, UBE2C, MSMO1, ENO1, DTL, PLOD2, CDK2, APOBEC3B, EBP, INSIG1

Gene list: BRD-A45498368_WYE-125132_HME1_24_h_10_um
